CRCGN015_HEPG2_48H:G21
Homo sapiens, Harmonizome dataset Carcinogenome Chemical Perturbation Carcinogenicity Signatures

2,4-dinitrotoluene 11.0 um perturbation at 48 h in HEPG2 (Carcinogenome)

Set type: small molecule perturbation
Association: gene-small molecule perturbation associations by differential expression of gene following small molecule perturbation
Measurement: gene expression by L1000 assay

Increased expression (6):
- ANO10 (anoctamin 10)
- CCDC92 (coiled-coil domain containing 92)
- ADRB2 (adrenoceptor beta 2)
- DNMT3A (DNA methyltransferase 3 alpha)
- ICAM1 (intercellular adhesion molecule 1)
- FOS (Fos proto-oncogene, AP-1 transcription factor subunit)

Decreased expression (4):
- TM9SF3 (transmembrane 9 superfamily member 3)
- PROM1 (prominin 1)
- ALDH1A1 (aldehyde dehydrogenase 1 family member A1)
- CAB39 (calcium binding protein 39)
